BRD-K70577657_-666_MCF7_6.0_h_10.0_um
Homo sapiens, Harmonizome dataset LINCS L1000 CMAP Signatures of Differentially Expressed Genes for Small Molecules

Set type: small molecule perturbation
Association: gene-small molecule associations by differential expression of gene following small molecule perturbation
Measurement: gene expression by L1000 assay

Increased expression (70):
1060P11.3, ACOT9, ADM, ARG2, ARPP19, ATP2B1, CD59, CDK17, CDKN1A, CHI3L1, CHST15, CRISPLD2, CRY1, CSRP2, CXADR, CXCL14, CXCL9, DDIT4, DIDO1, DYRK1A, ECPAS, ELL2, EMP1, ETS2, FABP5,
FASTKD5, FBLN1, FEM1B, FRZB, GREM1, HSP90B1, HSPA13, HSPA5, ID4, KLF10, KLF6, KRT14, LEF1, LGALS2, MAFB, MDK, MYLK, NDRG1, NEFH, NUP58, NUP98, PAM, PAPOLA, PDGFA, PPM1B,
PRDX6, PSAP, QDPR, RCAN1, RNF11, RPS4Y1, RTN1, SAT1, SCG2, SELENBP1, SFN, SST, STOM, TACSTD2, TMPO, TMT1A, TSPAN13, TUBB2A, TXNIP, USP7

Decreased expression (80):
TSEN2, CRK, JADE2, NFIB, MT1X, AMIGO2, MTA1, TRIP6, CFB, BLNK, KCNJ16, ANKRD36B, SCN3A, BRCA1, CLDN10, GATM, STAR, BAZ1A, RAB31, CAV2, PEG3, TFPI2, PLCB4, KRT7, POLG2,
TPBG, UBE3C, SPDEF, LYST, GOLGA8A, RFX5, KYNU, SLC2A10, RARRES1, LGALS4, AGAP1, MKKS, ATP8B4, IGFBP4, TPD52, ARHGAP15, CXCL12, SLC38A1, CLGN, TRAPPC12, KRCC1, OPN3, SLC2A6, TSPAN8, MTDH,
TLCD3A, TCFL5, RXYLT1, CDK12, RAD51C, VIM, DHRS2, CP, ST6GAL1, INTS3, TOR1A, ORC3, TASOR, APPBP2, TOX3, CXCL5, GOLGA8B, MYB, PXDN, CDC25B, OXLD1, SLC24A3, GTF2H1, HLA-DQA1, SERPINE2,
PAN2, RAB29, ANKRD10, CNN3, NID2
